REV-5901
Homo sapiens, Enrichr library LINCS L1000 Chem Pert Consensus Sigs

Set type: genes differentially expressed after treatment with a drug or compound
Resource: https://maayanlab.cloud/sigcom-lincs/#/Download

Up-regulated or higher (250):
ACD, IPO9, APOB, PCLAF, CASP2, RTN2, HSD17B2, CACYBP, SLBP, PLOD2, CFI, FNDC3A, STEAP1, PDGFRA, RAD21, PRDX2, SCUBE2, NUP85, CCN2, GRP, RGS5, NPTX1, CEP170, SUV39H1, PRDX4,
NPY1R, PLS3, FST, LSM5, CD79A, MCM5, XAF1, LYPLA1, PARP12, LAP3, CXCL14, KIF14, COL3A1, ADIRF, DNMT3A, COMP, ALB, BAG2, GRK5, SPON2, PRKD3, GOLGA8A, MYH11, MCM4, HES1,
AZGP1, HPX, SGCE, PPP3CA, CBS, ADH5, THYN1, NAV2, LDHA, GNA15, CBX3, NUTF2, ABHD2, CDC20, GBP1, CEACAM5, SPOCK1, PDGFC, ITIH1, PNN, GREM1, NEIL1, SNTB2, VPS28, CD209,
IRS1, HPRT1, DEK, SNX10, MAGEA6, HIP1R, DLC1, DDR2, PEG10, TYMS, FABP4, PFDN4, LY96, FABP1, SLC19A1, PAH, IFI44, ADCY1, CCND2, FANCI, ENPP1, PRIM1, RGS16, PCDH9, ZNF160,
HSPH1, CPB1, ABHD3, TFAP2A, PRKAR1A, TMSB15A, P2RX5, BGN, RNF128, THBS1, KCNJ16, MT1M, SERPINA6, HOXC6, C4BPA, NT5E, WEE1, CISH, MRPS16, MXRA8, RARRES2, SLC43A1, SNAI2, GTSE1, COL5A1,
MSANTD2, SUMO4, DMAC2L, RHOBTB3, ZNF721, RBBP8, ACTA2, ZBTB20, ISG15, TAGLN, SORD, ERG, IFRD2, CHN2, CDK1, TNFAIP6, MMP11, POLE2, SKAP2, GSTT1, MPZL2, MAOA, RNF13, SDC1, MTUS1,
AHSG, DPYSL3, MCM7, GGCT, UBE2C, TUBB2B, NUAK1, CCN1, NUSAP1, TMEM176A, MAGEA3, NECTIN3, ASS1, KCNS3, CNN3, LUC7L3, ACSL5, LUM, ALG5, MT1E, IFI6, LYN, IFI35, ARHGAP29, DPY19L1,
OAS1, MT1F, RAMP1, TFF3, MYBL1, COL2A1, ARNT2, FGL1, PLA2G4A, JPT1, CENPX, TCL1A, GINS2, GNG11, APOH, PSD3, AMIGO2, SERPINF1, ALDH1A3, HNRNPL, SDC2, TBC1D16, TMEM123, DDX21, CDC7,
ZBTB16, PDGFRL, VPREB3, LY6E, COL10A1, ESRP2, TMEM176B, SMC1A, ATP8B1, G0S2, ELK3, ZWINT, TXNDC9, SIRT3, HSD17B6, SNRPG, ITPR3, LPAR1, EIF2S3, INHBB, SERPING1, SLC25A15, ECM1, IL17RB, EVA1B,
PCDH17, ASPN, KRT23, HMGB2, SPARCL1, WSB1, CCNF, FABP5, SPINK1, CAMSAP2, PLAT, CPE, SKP2, CHORDC1, HHEX, PCOLCE, IGFBP5, CANT1, MET, PPARG, RAPGEF5, RGL1, HSPA8, AEBP1, CXCL2

Down-regulated or lower (248):
AGTPBP1 PNMA8A VAV3 SELL TACSTD2 RNF167 CA2 LGALS2 CD36 SLPI ALDH1A1 GATA6 EPHX1 ODAM BBOF1 SOX17 DLD GSTA4 ABCA3 FAM107A BTG2 KCNN4 ALDH2 CDC42 TNFSF10
GLRX5 SERPINB2 OPTN CARMIL1 R3HDM2 ACTN1 CCNB1IP1 GNA13 PUF60 LAMP3 GSTP1 NTS GRIA2 SLC1A4 EDNRB ANOS1 BHLHE41 TRAPPC3 AHNAK OGDH CXCL5 SERPINB9 PROM1 TNFAIP2 LHFPL2
RAB4A ZNF394 GALNT14 SCGB1A1 MNDA PBX1 SGCB TLR4 SRC ARRB2 SOAT1 NDEL1 DEFB1 CETN2 AKR1C3 GCLC SLC14A1 TMEM230 NOD2 ITGAM RAD23B PTGES MLF1 VLDLR OLR1
FAM171A1 RRAS TNIP1 NQO1 PELI2 ATP2B4 TNFAIP3 LILRA4 CTSD SIK1 TUFT1 IVNS1ABP LTF RUNX3 CREG1 PTGER4 DLST TM9SF3 LTA4H WFDC2 LCP2 REG1A ZNF185 PLAUR IL18
OPN3 DRC9 PRKCQ ARHGEF3 BSG IDS DEPTOR CCDC88A CAPNS1 SPINT2 PNMA1 NR4A2 PLP1 B3GNT2 ALAD HACD1 TKTL1 PLCB1 PRMT1 S100A8 NPR3 EYA2 STK38L PDZK1IP1 NDRG2
CSF2RA CDK19 HMOX1 ERBB4 IRS2 E2F2 PPP1R15A CHMP4A CD4 GPX3 S100A9 PRUNE2 COG7 MEIS1 PRKCA FZD7 CLASRP SH3YL1 GABARAPL1 GYPC PLD3 NEU1 JUNB TFF1 TRIM16
GPR183 FOSL2 PRKCH MUC5B BCL2A1 SLC4A1 ADAM28 DAZAP2 EML1 SNAPC1 ATF7IP ADAM10 GPM6A KRT7 SLC31A1 AGR2 PARL NSDHL MS4A3 ALOX5AP TPD52L1 KLF4 FBN2 FLG PREPL
CD14 DUSP2 ATP2B1 COX7A2L G6PD EMX2 GPM6B YPEL5 AKR1B10 EIF3I BIN2 PSAP ROR1 FOSB FCER1A ADAMTS1 GALC FLNA ALDH3B1 GRN GNS GM2A CLIC3 ATP6V1D TUBB2A
TCN1 RIT1 PLBD1 CORO1C SLC2A3 TARBP1 SLC22A4 RRS1 PODXL CRIP2 ARMCX1 BCL11A TUBA1A SOSTDC1 S100A10 SPON1 TGM2 PRNP RGCC CSTA MAP4K4 CRYAB DSTN RIOK3 RNH1
CITED2 IRF8 CLU SAMHD1 PTP4A1 FBXO11 NPC1 MPPED2 FRY TSC22D1 CX3CR1 PDK4 FCN1 TMOD1 FZD3 COQ8A RELB ATP8B4 BAALC PRPF4 NR4A3 RAB11FIP1 CRIP1
